Gene set: CPC006 A549 6H-ski ii-40.0
Species: Homo sapiens
Database: Enrichr library LINCS L1000 Chem Pert
Set type: genes differentially expressed after treatment with a drug or compound
Resource: https://clue.io/

Up-regulated or higher (103):
ADCY2, ADH5, AFF1, AKR1C2, ALG8, AMACR, AMDHD2, ANP32A, AP2S1, APEH, ARHGAP33, ARHGAP35, ARID5A, ASRGL1, ATP1A1, ATP2B1, ATP6V0E1, ATXN10, BCKDK, BCL10, BCR, BTF3P11, C11orf71, C5, CALM1,
CARMIL1, CBLL1, CCDC59, CCKAR, CCL25, CDH3, CEP76, CHRNA9, CLN3, CNTN1, COL8A2, CPD, CYP2W1, CZIB, DCAF10, DDX28, DNMT3L, DRD2, DYNC2LI1, EDA2R, EHD2, EIF1AX, EMC7, EMX1, EN1,
EPN2, ERG, ERLIN1, FAM13B, FBXL12, FBXO9, FOXRED2, GDI2, GLP2R, GLRA3, GPD2, GRID2, GTSE1, GZMA, HEMK1, HSD17B11, IGFBP1, IKBKB, ITGA5, JUN, MAIP1, MNAT1, MVB12B, NOL7, NOS3,
NPC1, NPRL3, PHKB, PLS3, PLXDC1, PODXL, POP5, PPARG, PRCP, PRKAG2, PTK2B, RIMS2, RNASEH2A, SLC25A13, SLC29A1, SLC30A10, SLC38A6, SLC5A6, SNAPC3, SNCA, SOX11, SPPL2B, STXBP2, TCERG1, THAP11,
TRIM13, UBE2C, WSB2

Down-regulated or lower (50):
- ACOT7 (acyl-CoA thioesterase 7)
- ADCK2 (aarF domain containing kinase 2)
- AHNAK (AHNAK nucleoprotein)
- ALOX5 (arachidonate 5-lipoxygenase)
- ANGPT2 (angiopoietin 2)
- ANKRD36BP2 (ankyrin repeat domain 36B pseudogene 2)
- ASB1 (ankyrin repeat and SOCS box containing 1)
- ATN1 (atrophin 1)
- ATP8B2 (ATPase phospholipid transporting 8B2)
- BCKDHB (branched chain keto acid dehydrogenase E1 subunit beta)
- BTN3A1 (butyrophilin subfamily 3 member A1)
- CA12 (carbonic anhydrase 12)
- CCND3 (cyclin D3)
- CDC16 (cell division cycle 16)
- CDO1 (cysteine dioxygenase type 1)
- CENPC (centromere protein C)
- CLDN18 (claudin 18)
- CNIH1 (cornichon family member 1)
- CNNM3 (cyclin and CBS domain divalent metal cation transport mediator 3)
- COPZ1 (coat protein complex I subunit zeta 1)
- DAXX (death domain associated protein)
- DEGS1 (delta 4-desaturase, sphingolipid 1)
- DHRS2 (dehydrogenase/reductase 2)
- DNAJC12 (DnaJ heat shock protein family (Hsp40) member C12)
- DNPH1 (2'-deoxynucleoside 5'-phosphate N-hydrolase 1)
- DPY19L2P2 (DPY19L2 pseudogene 2)
- EED (embryonic ectoderm development)
- EGFR (epidermal growth factor receptor)
- EML3 (EMAP like 3)
- FERMT2 (FERM domain containing kindlin 2)
- GPX1 (glutathione peroxidase 1)
- GYG2 (glycogenin 2)
- HLA-DRB6 (major histocompatibility complex, class II, DR beta 6 (pseudogene))
- HOXA11 (homeobox A11)
- HROB (homologous recombination factor with OB-fold)
- IFT74 (intraflagellar transport 74)
- KCNK5 (potassium two pore domain channel subfamily K member 5)
- KNOP1 (lysine rich nucleolar protein 1)
- LHCGR (luteinizing hormone/choriogonadotropin receptor)
- NALF2 (NALCN channel auxiliary factor 2)
- NUDT21 (nudix hydrolase 21)
- OXCT1 (3-oxoacid CoA-transferase 1)
- PLEKHH3 (pleckstrin homology, MyTH4 and FERM domain containing H3)
- RNPS1 (RNA binding protein with serine rich domain 1)
- RPN1 (ribophorin I)
- SESN1 (sestrin 1)
- STAT5B (signal transducer and activator of transcription 5B)
- VAMP2 (vesicle associated membrane protein 2)
- ZNF586 (zinc finger protein 586)
- ZNF862 (zinc finger protein 862)
